Set: CPC014 MCF7 24H-h7270-10.0
Species: Homo sapiens
Database: Enrichr library LINCS L1000 Chem Pert
Set type: genes differentially expressed after treatment with a drug or compound
Resource: https://clue.io/

Up-regulated or higher (167):
ABCB6, ABCC3, ABCF3, ACAA2, ACAD8, ACAT2, ACOT9, ADAM17, ADAM22, ADAM23, ADCYAP1, AKR1C2, ANGPTL2, ANP32A, AOX1, APBA1, APBB2, ARHGAP28, ARHGDIA, ARHGEF18, ARMC6, ATF7IP, ATP6V0A2, ATP6V0E1, AURKA,
AVP, BAX, BBX, BDH2, BEST2, BHMT2, BIN3-IT1, BNIP3, C1orf35, C1QA, C2CD2L, CA12, CACNA1D, CACNA1F, CALU, CAPN1, CCDC144A, CCHCR1, CCKBR, CCL19, CCNA1, CCNA2, CCND2, CDK10, CDKN2D,
CDV3, CEP162, CEP57, CEP68, CEP85, CFH, CHERP, CHRD, CLDND1, CLU, CMPK1, CNPPD1, COL1A1, COPS7B, COPS8, COPZ1, CPNE3, CPNE6, CREBL2, CRH, CRISP1, CTNNA1, CXCR6, DAPK1, DDX52,
DHRS12, DKFZP434A062, DLGAP1, DMTN, DNAJC15, DNAJC16, DPM2, DSG2, DST, DTX2, ECEL1, EFNB1, EI24, ELP4, EN2, ENSA, EPHA3, ETF1, ETV2, FAS, FBXO24, FRS2, FYN, FZR1, GALR2,
GDF10, GHR, GNAI3, GRN, GSC2, GUCY1B2, HAB1, HMGXB4, IDUA, IFT122, IGF2R, IL17RC, ITGB4, KAT2B, KAT8, KAZALD1, KCNF1, KCNK1, KDM6A, LIMCH1, LINC00115, LOC145678, LST1, MAPKAPK5, MARF1,
MIA2, NFIB, NOP14-AS1, NOTCH1, NOX4, NSG2, NTRK2, NUP62, ODR4, P4HA2, PACSIN3, PID1, PLPBP, PLS1, PLXND1, PMVK, PNP, PPIG, PPP1R3D, PPP6R1, PTK2B, RAB3GAP2, RAB5A, RAP2A, RASA1,
RC3H2, RIPOR1, SLC17A7, SMC1A, SNX6, SPP1, TAF9B, THRA, TIMP2, TLCD3A, TLR5, TMEM267, VCAM1, VWA7, YBX1, ZNF862, ZNF91

Down-regulated or lower (162):
AARSD1 AASDHPPT ABHD4 ACTL6B ACTR5 ADAM12 ADAM5 ADCY1 ADCY2 ADD3 ADGRB1 AFF1 AGER AGK AGXT ALDOC AMD1 AP1M2 APAF1 APBB2 APOBEC3G AQP9 ARAP2 ARHGAP25 ARHGAP35
ARL6IP4 ASAH1 ASB8 ASB9 ASMT ATP2A3 ATP2C1 ATP6V1D ATP9A B3GALT1 BAHD1 BAZ2A BCL6 BECN1 BLK BMP4 C2 CALML3 CALY CAPZB CASP1 CASP10 CCDC93 CCHCR1 CCNH
CD207 CD3G CD4 CD7 CD80 CDC14A CEP135 CGA CHD3 CHRNA5 CHRNG CLTB CNOT7 COA1 COL4A3 CROCC CTRL CYP1A1 DAXX DBP DEGS1 DIMT1 DIPK2B DNAH17 DNAJC6
DSCC1 DSP DUSP3 DUSP4 DVL2 EBP EFCAB14 ELK4 ELMO1 EPS8L3 ERAP1 FAM13A FBLN2 FBRS FBXO11 FERMT2 FKBP1A FRMPD1 FUBP1 GABRR2 GAPDH GFI1B GFPT1 GNPAT GPR161
GRIN1 GRM4 GUCY1A2 GYS1 HCG4 HFE HLA-DMA HLA-DRA HMG20B IGHM JPT2 KRT4 LAGE3 LINC01565 LRCH1 MNAT1 MOG MSH6 MYL9 NALF2 NPAS2 OXCT1 P2RY13 PGRMC1 POLD4
POLR1HASP POP4 PRDX6 PUM2 PXMP2 RAB3GAP1 RAC2 RB1 RFX5 SHB SLC25A46 SLF2 SMNDC1 STAT5B TAF6 TCERG1 TMCO1 TOP2A TOX4 TRAPPC6A TRIM13 UBE2L6 UBE3B URI1 USP14
ZNF839 ZNF84 ZNF93 ZNHIT1 ZNRF4 ZP2 ZPBP ZRSR2 ZSCAN12 ZSCAN16 ZYX ZZEF1
